# LJP009 HCC515 24H-PD-0325901-3.33

Organism: Homo sapiens
Source: Enrichr library LINCS L1000 Chem Pert
Set type: genes differentially expressed after treatment with a drug or compound
Resource: https://clue.io/

Up-regulated or higher (65):
SCNN1A TNFSF10 PDZK1IP1 CXCL5 COL5A1 F13A1 AKR1C1 HP GALNT14 LTF AKR1C3 SRC DUSP1 MME IFIT1 CFB FGB SCGB1A1 MSMB WDTC1 CTNNA1 AKR1C2 LCN2 NNMT FHL1
SYT1 PGGHG FASN SLC1A1 SLPI BAMBI HERC6 UCHL1 PRSS23 LBP HMOX1 COL1A1 TLR4 ME1 HSPB1 CASP7 HBB TSPAN13 ALDH1A1 SLC15A2 MXRA5 RETREG1 CAPN1 WFDC2 NDRG3
UCP2 EGFL6 PLSCR3 KRT5 ALDH2 S100A9 NAT1 OPTN BLVRB DEFB1 GC LEF1 ACSL1 CYB5A ALDH3A1

Down-regulated or lower (60):
- ASPM (assembly factor for spindle microtubules)
- CD24 (CD24 molecule)
- CDC42 (cell division cycle 42)
- CDK1 (cyclin dependent kinase 1)
- CDK4 (cyclin dependent kinase 4)
- CHIC2 (cysteine rich hydrophobic domain 2)
- CPE (carboxypeptidase E)
- CRABP1 (cellular retinoic acid binding protein 1)
- CSRP1 (cysteine and glycine rich protein 1)
- CXCL14 (C-X-C motif chemokine ligand 14)
- CXCR4 (C-X-C motif chemokine receptor 4)
- DLK1 (delta like non-canonical Notch ligand 1)
- DUSP6 (dual specificity phosphatase 6)
- EPCAM (epithelial cell adhesion molecule)
- FABP5 (fatty acid binding protein 5)
- FGF13 (fibroblast growth factor 13)
- FOSL1 (FOS like 1, AP-1 transcription factor subunit)
- FRZB (frizzled related protein)
- H2BC8 (H2B clustered histone 8)
- H4C3 (H4 clustered histone 3)
- HK2 (hexokinase 2)
- HLA-DQA1 (major histocompatibility complex, class II, DQ alpha 1)
- HLA-DQB1 (major histocompatibility complex, class II, DQ beta 1)
- HMGB2 (high mobility group box 2)
- HTRA1 (HtrA serine peptidase 1)
- IER3 (immediate early response 3)
- IGFBP5 (insulin like growth factor binding protein 5)
- IGHM (immunoglobulin heavy constant mu)
- IGL (immunoglobulin lambda locus)
- ITPKB (inositol-trisphosphate 3-kinase B)
- KCTD12 (potassium channel tetramerization domain containing 12)
- KIF14 (kinesin family member 14)
- KIF20A (kinesin family member 20A)
- LMO3 (LIM domain only 3)
- MARCKS (myristoylated alanine rich protein kinase C substrate)
- MGP (matrix Gla protein)
- NCAM1 (neural cell adhesion molecule 1)
- NET1 (neuroepithelial cell transforming 1)
- NFIB (nuclear factor I B)
- NIBAN1 (niban apoptosis regulator 1)
- NPTX1 (neuronal pentraxin 1)
- NRN1 (neuritin 1)
- PDLIM1 (PDZ and LIM domain 1)
- PDLIM4 (PDZ and LIM domain 4)
- PEG3 (paternally expressed 3)
- PHLDA1 (pleckstrin homology like domain family A member 1)
- PHLDA2 (pleckstrin homology like domain family A member 2)
- PLK1 (polo like kinase 1)
- PPAT (phosphoribosyl pyrophosphate amidotransferase)
- PRKACB (protein kinase cAMP-activated catalytic subunit beta)
- PTX3 (pentraxin 3)
- RAD51C (RAD51 paralog C)
- RIOX2 (ribosomal oxygenase 2)
- SERPINE2 (serpin family E member 2)
- SFRP1 (secreted frizzled related protein 1)
- SLC43A3 (solute carrier family 43 member 3)
- TENT5A (terminal nucleotidyltransferase 5A)
- TOP2A (DNA topoisomerase II alpha)
- UPP1 (uridine phosphorylase 1)
- USP1 (ubiquitin specific peptidase 1)
